Organism: Homo sapiens
Source: CM4AI KOLF21J CRISPRi Gene Perturbation Atlas, Harmonizome

Up-regulated genes (214):
GPR179, FZD1, KLHL33, CPA5, KCNA5, PRSS57, ADGRF5, SLC10A6, GOLGA6A, MMP20, DOK2, ZNF32, ANGEL2, ROM1, MFAP4, LCT, PHGR1, PCDHAC2, GNG10, SLC45A2, MYBPHL, LY6S, CYP4A11, UTP15, PHACTR3,
ISL2, CLEC20A, DRC5, DRC1, CLEC3A, GJC2, AMT, SRGN, ALDH3B1, GPRC6A, CD200R1L, TAS1R1, EPHA8, TBC1D22A, SPRR2F, AIPL1, BHMT2, NUTM2A, FATE1, RASGRP3, FCER1G, MEOX1, UGT2B17, FAM237B, PCDHA3,
PRODH2, FGF17, RFPL3, KDM3B, FCGR2A, GATA1, TTR, NKX6-2, ADAMTS3, GFI1, KYNU, ASPA, SPDYE17, SPMAP1, NRGN, TRIML1, NHLRC4, MCM6, CDHR5, C3orf80, TMPRSS3, ITGAD, ADAM7, KMT2D, PTGER4,
AGAP6, DMP1, KCNF1, SAG, SP8, NLRP7, NPPB, NPW, CDH6, IL12A, TMEM215, WDR7, TMEM233, UGT1A7, TMEM276-ZFTRAF1, PEDS1, HCAR1, COL15A1, CXCR5, ZNF391, EIF2S3B, GPRASP3, CCDC90B, IL22RA1, CAPS,
SAMD11, CMTM5, TG, GBA3, GNPDA1, PSG2, ACR, FCN3, VTN, RDH8, AIFM3, CXCR6, PRSS33, NKPD1, NUGGC, LAX1, OR1M1, ATP2A3, DSG2, RSPO3, CASP5, FAM81B, CLDN2, CPHXL, UNC5CL,
RND1, MORN5, GNRHR, SOWAHA, DBH, SMIM17, RHEX, SLC25A51, FADS6, MGP, ERI1, SERPINB2, PALS1, GOLGA8N, HMGB4, PPP1R27, LGSN, SCG2, ADAM29, RAB6D, RFX6, AKR1B15, BUB3, DEFB135, OR51B5,
CD160, ERFL, RBMX2, SPATA9, HIC1, MAB21L1, CILP, SERPINE3, ADM2, WNT11, GOLGA6L4, PENK, OLIG3, TMEM169, FBXO39, VIPR1, ZMYND10, TCP11L1, CDSN, VNN1, GBP3, SLC35G6, THUMPD1, QTMAN, OR2L3,
FAM228A, PLPPR5, SIGLECL1, SFTPD, ADAMTSL2, ALOXE3, UXS1, SYNDIG1L, SPDYE11, MAP1LC3C, DEPP1, TAS2R10, YPEL1, TBC1D10B, OR56B1, ALLC, SPINK4, ABCG8, LY6G6C, OAS1, SMIM22, HOGA1, ABCA4, FCMR, ZNF492,
USP42, ACYP2, GPAT2, CDC23, ATOH8, EGR3, APLNR, PRDM7, MYH14, TEX101, ATP13A5, H4C12, KRT81, ZFHX2

Silenced gene: CYP2S1
